Gene set: CPC006 WSUDLCL2 6H-cyt997-1.0
Species: Homo sapiens
Database: Enrichr library LINCS L1000 Chem Pert
Set type: genes differentially expressed after treatment with a drug or compound
Resource: https://clue.io/

Up-regulated or higher (64):
ABCD3, ACSBG1, ADAMTS7, ALOX5AP, APOC1, ARHGAP32, ARHGAP35, ARID1A, ARID3B, ATP8A1, ATRX, AURKA, C2CD2L, CAPN1, CD164, CDH4, CDHR1, CLEC7A, CRLF1, CTSZ, CUL9, DBH, DDX27, DDX5, DHRS2,
EIF5A, ELOC, ELP3, EPS8, F3, GORASP2, IL17RC, IPO9, KCNH6, KLRC3, KNG1, KRIT1, L1CAM, LAMB4, MFNG, MOG, NPBWR2, NPHS2, NRF1, NRP2, NUDCD3, OGT, OPRM1, P2RY13, PDE4DIP,
PLEKHH3, PMP22, PROM1, RAB11FIP2, RAB27A, RNMT, RREB1, SLC26A1, SMYD3, SNTB2, SPDL1, TMT1A, TRIM13, ZNF862

Down-regulated or lower (50):
- ADM (adrenomedullin)
- AGGF1 (angiogenic factor with G-patch and FHA domains 1)
- ALDH3A2 (aldehyde dehydrogenase 3 family member A2)
- ANK2 (ankyrin 2)
- APMAP (adipocyte plasma membrane associated protein)
- ARNT (aryl hydrocarbon receptor nuclear translocator)
- BCAN (brevican)
- BIN3 (bridging integrator 3)
- BMAL1 (basic helix-loop-helix ARNT like 1)
- BMP2K (BMP2 inducible kinase)
- CA4 (carbonic anhydrase 4)
- CARTPT (CART prepropeptide)
- CDC14B (cell division cycle 14B)
- CEP164 (centrosomal protein 164)
- CLCNKB (chloride voltage-gated channel Kb)
- CLPTM1 (CLPTM1 regulator of GABA type A receptor forward trafficking)
- COBLL1 (cordon-bleu WH2 repeat protein like 1)
- COPZ1 (coat protein complex I subunit zeta 1)
- DDR1 (discoidin domain receptor tyrosine kinase 1)
- DYRK3 (dual specificity tyrosine phosphorylation regulated kinase 3)
- EHD1 (EH domain containing 1)
- EI24 (EI24 autophagy associated transmembrane protein)
- EIF1AX (eukaryotic translation initiation factor 1A X-linked)
- ENPP1 (ectonucleotide pyrophosphatase/phosphodiesterase 1)
- ERAP1 (endoplasmic reticulum aminopeptidase 1)
- EYA2 (EYA transcriptional coactivator and phosphatase 2)
- GALNT1 (polypeptide N-acetylgalactosaminyltransferase 1)
- GH1 (growth hormone 1)
- GNG5 (G protein subunit gamma 5)
- GUF1 (GTP binding elongation factor GUF1)
- HDAC6 (histone deacetylase 6)
- HLA-DRA (major histocompatibility complex, class II, DR alpha)
- ITGB4 (integrin subunit beta 4)
- KYAT3 (kynurenine aminotransferase 3)
- LGALS8 (galectin 8)
- MAP2K2 (mitogen-activated protein kinase kinase 2)
- MAPKAPK2 (MAPK activated protein kinase 2)
- MATCAP2 (microtubule associated tyrosine carboxypeptidase 2)
- MSH6 (mutS homolog 6)
- MTMR7 (myotubularin related protein 7)
- NCR3 (natural cytotoxicity triggering receptor 3)
- PAFAH1B3 (platelet activating factor acetylhydrolase 1b catalytic subunit 3)
- PELO (pelota mRNA surveillance and ribosome rescue factor)
- SHTN1 (shootin 1)
- SPEN (spen family transcriptional repressor)
- SYT1 (synaptotagmin 1)
- SYT11 (synaptotagmin 11)
- TMEM230 (transmembrane protein 230)
- TXNL4B (thioredoxin like 4B)
- UBE3C (ubiquitin protein ligase E3C)
